IFNLR1
Homo sapiens, CM4AI KOLF21J CRISPRi Gene Perturbation Atlas, Harmonizome

Up-regulated genes (234):
TMEM86B, NKAPL, C1QL3, PRKAG2, NANOS3, SH3TC2, UBP1, ENG, LOC114841035, RHEX, C8B, EOMES, IL25, TAPBPL, CALHM2, EPGN, P2RX1, DUSP29, DSG3, CCDC13, LY6G6D, CLEC14A, TRADD, CYP2A6, KCNA2,
C2orf78, KRT78, WEE2, TMEM132D, AKR1C2, SPHKAP, LYPD5, AADACL3, SEC14L4, LRRC17, NNMT, ACY3, MYO7A, DARS2, ERVV-1, LHX6, GPR26, DEFB131B, POLD1, WFDC13, BCLAF1, CIMIP5, SKIC8, SST, TREML4,
RAPSN, ZNF593, CLEC11A, NIPSNAP1, VXN, GRIP1, EFCAB3, RPL32, COPB1, DDX39A, HDGFL2, PXT1, MRGPRX3, C10orf105, ZNF208, CLRN1, SCG2, TMEM63C, GIMAP4, TMPRSS3, PDE1B, KLF1, CD163, DOK7, C6orf118,
P2RY8, ALS2CL, WFDC6, FAM81B, GTF3C5, HEY2, WDR97, FNDC8, PCDHGA9, CDCP2, CDH4, SMIM31, PGPEP1L, GPR50, FCF1, ABHD1, CLEC18B, ANXA2R, CRHR1, PDE6C, RMDN2, UBE2U, EIF4E2, NLRP14, DGCR6L,
CPLANE2, ACE2, TCF15, HID1, MUC20, FGF7, MSANTD1, AKAIN1, SAMD5, AKNAD1, GJA10, NCCRP1, ENPP3, RGS11, TP63, MCM5, PTCRA, SYNE3, LRRTM4, TMEM256, FMO2, NOG, FGF22, SERPINF1, CHRNA4,
MEIS1, ZNF98, SMIM45, TNFSF13B, PPAN, TTLL12, ARSH, TREH, SPTSSB, SLC35B1, AXDND1, INTS5, COX4I1, CCNB3, CCDC159, PTGES3, SPATA4, UTS2, GJC2, CPHXL2, OR3A1, SFMBT2, RUFY3, MRPS16, ABCG5,
PTPRH, CD22, LY6L, SDR16C5, CIMIP2B, DCST2, APOBEC4, PLEKHS1, SLC15A5, GLIPR1L2, AKR1B15, ATP10B, GATA5, SLFN11, GJB2, GFRA3, RPP25L, BHLHE40, CNR2, KCNV1, USP21, CLEC19A, CARD9, PRSS50, CD248,
WFDC10A, GJA4, TSC2, NHSL3, TMEM243, HMGCR, SLC22A13, CUEDC2, ANKRD53, IFNK, DEGS2, BHLHA9, KCNN4, VPS13C, CLTRN, SLC6A19, SCRN1, STAB1, NIPA1, GUCY2D, UMODL1, POTEF, NRG2, GPR52, CCDC38,
DHRS9, GLB1L, NRROS, HTRA4, GAL3ST2, SAG, CCDC78, DAW1, UBE2I, TARS1, ICAM1, HSD17B13, PPP3CC, UBA7, MAG, EDN2, ZSWIM2, FGF21, SLC36A2, KLK12, PDE7B, ITGB2, RGS4, WNT3A, ACTA2,
ZNF70, OR2AT4, ZNF716, ARMH2, TRIM21, CSAG3, RHAG, DBH, CALR3
